Organism: Homo sapiens
Source: Harmonizome dataset Tahoe Therapeutics Tahoe 100M Perturbation Atlas
Set type: drug perturbation
Association: gene-drug perturbation associations by differential expression of gene following drug perturbation
Measurement: gene expression by RNA-seq

Increased expression (100):
HSP90AB1 VIM HSP90AA1 RRM2 ANXA1 TPI1 TMSB10 HNRNPA2B1 HNRNPA1 ROBO2 ALDH1A1 NAP1L1 ERRFI1 NPM1 SMC4 ENO1 CALR RPL23 ITGB1 HSP90B1 RPS12 HSPD1 MKI67 BIRC3 FTL
LDHA AREG IPO7 HNRNPU RPS8 EEF2 TPM3 HSPA8 RAD51B YAP1 CENPF SET DSPP YBX1 CNRIP1 HSPA9 RPLP1 TENM3 AXIN2 WWOX PDIA6 TOP2A USP9X PCDH7 RPS19
PRELID2 RPL11 MATR3 MYL12B PSMD11 NIPBL EEF1A1 ASPH PRRC2C MYL12A RPL35A EIF4B PTMA YES1 RPS2 XPO1 ANKRD12 PGK1 RACK1 CALM2 CEP192 NUCKS1 PSMD2 IL6ST RPLP2
DCBLD2 CCT5 PDE4B MGAT4C CCSER1 TNPO1 HNRNPD HSPA4 KPNB1 PTGES3 EIF1 RPL7 MYL6 STAT1 RPL26 KDM3A DNAJC5 TPX2 PTP4A2 ATAD2 HLTF RPL17-C18orf32 TWSG1 RPS27 MARCHF6

Decreased expression (100):
SEMA3A SMURF2 DPYD SLC38A2 GAPDH MMP12 RASAL2 SRGAP1 ACTG1 NABP1 MARCHF4 ZBTB20 POTEF SLC7A11 ERC1 LRPPRC EHBP1 DLC1 CARD16 MYPN NFAT5 ERBIN ADIPOR2 STARD4 CMIP
AK1 ACBD6 GSK3B SEMA3C ZCCHC7 BRAF MTHFD1L SETD5 TSC22D2 RAB7A SLC2A3 ZFAND3 TEAD1 EIF4G3 DLG1 ITSN1 PRR16 EGR1 CELF2 PCNX4 RABGAP1L CAMK2D UBE2E2 ATF6 MAP1LC3B
HERC4 PACS1 ATN1 TBCA BCHE IGF2BP2 RAB10 FBXO11 BPTF NBEAL1 PHACTR4 NRXN3 AFF4 GFPT1 NEBL TGM2 P4HB ASH1L PTPN14 TTC27 ANKRD28 SEC24B CMSS1 RAP1GDS1 EPC2
VTI1A MON2 CLDN1 FGFR1 ZMYM4 DDIT3 HSPB1 SRBD1 ANKRD17 ATXN2 TSPAN5 ITGBL1 PHF14 PIP5K1A SPPL3 LRRTM4 TNFRSF10B CCN2 STXBP5 AHRR R3HDM2 CRK VPS8 FNIP1 RNF13

Gene list: Erdafitinib _A-427
Erdafitinib perturbation in A-427 cell line (Tahoe Therapeutics)
